# CPC019 A375 6H-BRD-K84450674-10.0

Organism: Homo sapiens
Source: Enrichr library LINCS L1000 Chem Pert
Set type: genes differentially expressed after treatment with a drug or compound
Resource: https://clue.io/

Up-regulated or higher (27):
- C5 (complement C5)
- AAK1 (AP2 associated kinase 1)
- AKAP13 (A-kinase anchoring protein 13)
- COX7A2 (cytochrome c oxidase subunit 7A2)
- L1CAM (L1 cell adhesion molecule)
- DDX19A (DEAD-box helicase 19A)
- ATP5PF (ATP synthase peripheral stalk subunit F6)
- SOX11 (SRY-box transcription factor 11)
- KCNJ12 (potassium inwardly rectifying channel subfamily J member 12)
- CENPN (centromere protein N)
- COLQ (collagen like tail subunit of asymmetric acetylcholinesterase)
- CASKIN2 (CASK interacting protein 2)
- ZNHIT1 (zinc finger HIT-type containing 1)
- EDA (ectodysplasin A)
- CCL5 (C-C motif chemokine ligand 5)
- APMAP (adipocyte plasma membrane associated protein)
- ZNF839 (zinc finger protein 839)
- EHMT1 (euchromatic histone lysine methyltransferase 1)
- NMT1 (N-myristoyltransferase 1)
- EPS8L2 (EPS8 signaling adaptor L2)
- BMP3 (bone morphogenetic protein 3)
- MNAT1 (MNAT1 component of CDK activating kinase)
- ZPBP (zona pellucida binding protein)
- ZRSR2 (zinc finger CCCH-type, RNA binding motif and serine/arginine rich 2)
- PTK2B (protein tyrosine kinase 2 beta)
- RAB11FIP2 (RAB11 family interacting protein 2)
- OLFML2B (olfactomedin like 2B)

Down-regulated or lower (20):
ABHD2, ALPG, ATP6V0A1, BTF3P11, CACNB1, CCNC, CDH4, DKK3, DNASE2, DYNLL1, FMO2, HFE, IFNGR1, IL17RC, LRRC15, RRN3, TFDP1, TIMM9, TOMM70, XK
